CRCGN017_MCF10A.WT.HP_24H:F18
Homo sapiens, Harmonizome dataset Carcinogenome Chemical Perturbation Carcinogenicity Signatures

1,2-dibromoethane 10.99 um perturbation at 24 h in MCF10A.WT.HP (Carcinogenome)

Set type: small molecule perturbation
Association: gene-small molecule perturbation associations by differential expression of gene following small molecule perturbation
Measurement: gene expression by L1000 assay

Increased expression (12):
CXCL2, PTGS2, STAT3, RBM6, AGR2, SYNE2, PLS1, FSTL1, CBX1, SKIC8, NDUFA8, TPD52L2

Decreased expression (16):
S100A8, UFM1, BAG3, UBE3C, SLC7A5, RNF167, NT5DC2, NLRP4, HEATR1, DCK, DNAJA3, ACAA1, HS2ST1, NGRN, WASHC4, DNTTIP2
